CPC006 HT115 6H-curcumin-48.0
Homo sapiens, Enrichr library LINCS L1000 Chem Pert

Set type: genes differentially expressed after treatment with a drug or compound
Resource: https://clue.io/

Up-regulated or higher (129):
- IER3IP1 (immediate early response 3 interacting protein 1)
- PRCP (prolylcarboxypeptidase)
- ASAP2 (ArfGAP with SH3 domain, ankyrin repeat and PH domain 2)
- IL27RA (interleukin 27 receptor subunit alpha)
- PIP4K2A (phosphatidylinositol-5-phosphate 4-kinase type 2 alpha)
- HSP90B1 (heat shock protein 90 beta family member 1)
- KLK13 (kallikrein related peptidase 13)
- EDA (ectodysplasin A)
- DDX31 (DEAD-box helicase 31)
- PMEPA1 (prostate transmembrane protein, androgen induced 1)
- TJAP1 (tight junction associated protein 1)
- JPT2 (Jupiter microtubule associated homolog 2)
- GJB3 (gap junction protein beta 3)
- PRPF18 (pre-mRNA processing factor 18)
- JAG2 (jagged canonical Notch ligand 2)
- MAP2K2 (mitogen-activated protein kinase kinase 2)
- IFI44L (interferon induced protein 44 like)
- SIGLEC8 (sialic acid binding Ig like lectin 8)
- LDLRAP1 (low density lipoprotein receptor adaptor protein 1)
- LSM14A (LSM14A mRNA processing body assembly factor)
- FBXO7 (F-box protein 7)
- ADH5 (alcohol dehydrogenase 5 (class III), chi polypeptide)
- WWC2 (WW and C2 domain containing 2)
- OGFRL1 (opioid growth factor receptor like 1)
- HUS1 (HUS1 checkpoint clamp component)
- SNHG20 (small nucleolar RNA host gene 20)
- AASS (aminoadipate-semialdehyde synthase)
- KCNJ12 (potassium inwardly rectifying channel subfamily J member 12)
- REEP4 (receptor accessory protein 4)
- ZNF10 (zinc finger protein 10)
- NCR3 (natural cytotoxicity triggering receptor 3)
- NPRL3 (NPR3 like, GATOR1 complex subunit)
- CD44 (CD44 molecule (IN blood group))
- CCDC59 (coiled-coil domain containing 59)
- JUN (Jun proto-oncogene, AP-1 transcription factor subunit)
- SIRT3 (sirtuin 3)
- KNL1 (kinetochore scaffold 1)
- KCNK5 (potassium two pore domain channel subfamily K member 5)
- XK (X-linked Kx blood group antigen, Kell and VPS13A binding protein)
- P4HA2 (prolyl 4-hydroxylase subunit alpha 2)
- HEMK1 (HemK methyltransferase 1, mitochondrial release factors N(5)-glutamine)
- IFRD1 (interferon related developmental regulator 1)
- PTK2B (protein tyrosine kinase 2 beta)
- IGHM (immunoglobulin heavy constant mu)
- NRIP3 (nuclear receptor interacting protein 3)
- LDB1 (LIM domain binding 1)
- IFNA14 (interferon alpha 14)
- PIP (prolactin induced protein)
- NPR2 (natriuretic peptide receptor 2)
- PAGR1 (PAXIP1 associated glutamate rich protein 1)
- ATP6V0A1 (ATPase H+ transporting V0 subunit a1)
- APOE (apolipoprotein E)
- LAP3 (leucine aminopeptidase 3)
- KCNMA1 (potassium calcium-activated channel subfamily M alpha 1)
- MOG (myelin oligodendrocyte glycoprotein)
- P2RY13 (purinergic receptor P2Y13)
- HNRNPA3 (heterogeneous nuclear ribonucleoprotein A3)
- EDEM1 (ER degradation enhancing alpha-mannosidase like protein 1)
- PTPN22 (protein tyrosine phosphatase non-receptor type 22)
- NBR1 (NBR1 autophagy cargo receptor)
- MEIS3P1 (Meis homeobox 3 pseudogene 1)
- CXCR5 (C-X-C motif chemokine receptor 5)
- IGFALS (insulin like growth factor binding protein acid labile subunit)
- BNIP3 (BCL2 interacting protein 3)
- PPFIBP2 (PPFIB scaffold protein 2)
- DDX4 (DEAD-box helicase 4)
- PPP1R14B (protein phosphatase 1 regulatory inhibitor subunit 14B)
- SPICE1 (spindle and centriole associated protein 1)
- ENSA (endosulfine alpha)
- CALU (calumenin)
- C11orf71 (chromosome 11 open reading frame 71)
- AKAP13 (A-kinase anchoring protein 13)
- PLSCR2 (phospholipid scramblase 2)
- ADCY2 (adenylate cyclase 2)
- ID4 (inhibitor of DNA binding 4)
- HACL2 (2-hydroxyacyl-CoA lyase 2)
- TBX10 (T-box transcription factor 10)
- PLCE1 (phospholipase C epsilon 1)
- CNOT8 (CCR4-NOT transcription complex subunit 8)
- ZNF586 (zinc finger protein 586)
- SH3BP5 (SH3 domain binding protein 5)
- TCF12 (transcription factor 12)
- PPIA (peptidylprolyl isomerase A)
- LGALS8 (galectin 8)
- PRNP (prion protein (Kanno blood group))
- RPA1 (replication protein A1)
- NOX4 (NADPH oxidase 4)
- ITSN2 (intersectin 2)
- SLC27A3 (solute carrier family 27 member 3)
- LSM7 (LSM7 homolog, U6 small nuclear RNA and mRNA degradation associated)
- TAFAZZIN (tafazzin, phospholipid-lysophospholipid transacylase)
- CLU (clusterin)
- HOMER2 (homer scaffold protein 2)
- PATJ (PATJ crumbs cell polarity complex component)
- PRR5 (proline rich 5)
- ZNF329 (zinc finger protein 329)
- IMPG1 (interphotoreceptor matrix proteoglycan 1)
- MT1G (metallothionein 1G)
- CCND2 (cyclin D2)
- CEP68 (centrosomal protein 68)
- LAPTM5 (lysosomal protein transmembrane 5)
- PPCDC (phosphopantothenoylcysteine decarboxylase)
- DICER1 (dicer 1, ribonuclease III)
- MSX1 (msh homeobox 1)
- BSPRY (B-box and SPRY domain containing)
- IGHMBP2 (immunoglobulin mu DNA binding protein 2)
- MELK (maternal embryonic leucine zipper kinase)
- SOS2 (SOS Ras/Rho guanine nucleotide exchange factor 2)
- RELB (RELB proto-oncogene, NF-kB subunit)
- ADARB1 (adenosine deaminase RNA specific B1)
- UTP14A (UTP14A small subunit processome component)
- ITGB5 (integrin subunit beta 5)
- NPEPL1 (aminopeptidase like 1)
- ISG20 (interferon stimulated exonuclease gene 20)
- HUNK (hormonally up-regulated Neu-associated kinase)
- CEP104 (centrosomal protein 104)
- FOXC2 (forkhead box C2)
- MIA2 (MIA SH3 domain ER export factor 2)
- CAPN10 (calpain 10)
- NPHP4 (nephrocystin 4)
- CCL17 (C-C motif chemokine ligand 17)
- MTMR7 (myotubularin related protein 7)
- HNF4G (hepatocyte nuclear factor 4 gamma)
- UBE2C (ubiquitin conjugating enzyme E2 C)
- MEAK7 (MTOR associated protein MEAK7)
- ALDH1A3 (aldehyde dehydrogenase 1 family member A3)
- IL22RA1 (interleukin 22 receptor subunit alpha 1)
- RREB1 (ras responsive element binding protein 1)
- DBI (diazepam binding inhibitor, acyl-CoA binding protein)

Down-regulated or lower (50):
ABHD2 ADRA1A AHNAK AP1M2 AQP1 ARID5B ATP2B1 ATXN7L1 BCR BFAR BLNK C2CD2 CACNB1 CCDC33 CCDC40 CD207 CEP135 CGREF1 CHD3 CHEK1 CHIC2 CHRNG COL8A1 COPB2 CTRB2
DAXX DCAF8 DDX3X DENR DHRS2 DLG3 DSP EHD1 EIF1AX EMC7 ESS2 ETS2 FADS1 FBXW7 MAPKAPK2 PAK6 PHKB PUM2 SESN1 SGCB SLC25A14 SMNDC1 ZNF821 ZNF83 ZNF862
